OR52B2 knockdown 96h A375
Homo sapiens, Enrichr library L1000 Kinase and GPCR Perturbations

Set type: genes differentially expressed after knockdown, knockout, mutation or overexpression of the named gene
Resource: https://clue.io/

Up-regulated or higher (300):
JAK3, MOCOS, ZFP37, NDUFB8, STRN3, CAMP, FBXW12, RPL7, BORCS8, CLCN4, POGLUT2, DOCK6, KIR3DL1, NEURL1, SIX5, RPS3A, PRPS1L1, NOX5, TMEM212, POGZ, BRF1, MEOX2, DHX57, NT5M, PRDM8,
SLC22A3, PHF8, SLC25A23, SPAG11B, IGF2-AS, SPIDR, MMP25, HKDC1, SMG6, ZNF692, PNMA1, MUC5AC, SUGP1, OCEL1, GPX5, CST8, MYH7B, OR7C1, PHF7, SAP30L, NCKIPSD, MEF2D, PCMTD2, QRSL1, CLCC1,
PREX2, APPL2, DET1, LOC644450, SPEF1, F3, HOXB5, TMPRSS5, STX7, BBX, MAP4K3, GLT8D1, ESPN, CDC20, AMDHD2, UAP1L1, SLC25A30, GP6, TSPAN8, LRRC37A3, ZFP36, DDX46, MVB12B, EIF4G2, VPS4A,
AMPD2, RPS4X, ITM2B, ASB1, XKR8, DIP2A, ADAMTSL4, RPL26, TOMM70, KLHL20, PLAA, POU2F2, LINC00597, DYNC2I1, SLC45A2, CYP7A1, TAX1BP1, PMS2P5, PTENP1, CANT1, DEFB1, SLC35E1, ARFGAP3, ENTPD3, TRPV6,
TRIP12, SLC22A17, USP6, CDH2, TCL1B, RPSA, USP6NL, TCEAL1, NIPSNAP2, SNHG32, FTSJ1, ATG3, ZNF205-AS1, NGB, ANKMY1, DDX18, HOXD9, CXCR5, GJA4, ZNF277, FAM106A, GDAP1, RRP12, ETNK2, ELF1,
CCDC92, RPL13, RPL5, VPS4B, SECISBP2, ZNF14, APBB3, NBR2, EDA, RAPGEF3, EBF2, ICAM3, PRR3, ADAMTS6, FAAP100, ACSBG2, EGF, FYN, ZNF160, RSU1, GLI1, NOL7, SASH1, AHCTF1, POLR1D,
SIRAL2, RPS27A, ZNF76, CHST3, RPL23AP7, ZNF764, GRK6, C1QTNF1, ISG20, EIF3A, KDSR, SLC25A31, EBLN2, HLA-E, N4BP1, PSMD9, IL33R, RPS17, GTF2H2B, DCTN4, ATP6V1F, KCNA4, EDDM3B, KIN, MAK,
RPLP0, RPL39, HOXC6, APAF1, DYNLT3, HESX1, GOLGA2P5, ZBTB40, ERCC4, SH2D2A, RPS23, PTCH2, ALLC, KLHL18, OR2S2, NFRKB, RPS6KC1, CGRRF1, IBA57, LGI1, P4HTM, DIMT1, INPP5D, MED6, LAMTOR2,
LOC646934, MYL12A, RANGRF, SWAP70, AKAP8, SPTLC2, RPH3AL, SLC66A2, INTS14, GHR, ATXN7L3B, BAHD1, B4GALT7, VPS50, FYB1, AKAP4, GLB1L, DDR2, TGFB2, OSBPL10, B3GALT4, PRPF18, VPS37B, THNSL2, PIDD1,
TUBG2, TSHZ2, MBTPS1, RALGAPB, TAPT1, SEC24D, PTK6, TMPRSS4, ZMYND8, PRDM5, DLG1, GSDME, ZNF492, DLEC1, NUFIP1, TP63, CCHCR1, TNFRSF25, SLCO5A1, COQ8B, ATG10, SLC49A3, CD84, KIR2DS2, YME1L1,
ZNF274, CCSER2, SSBP1, SF3B5, SUOX, GLRX3, MTHFSD, SPTAN1, PSMD10, ARHGEF40, RPS6, PRAME, KLHL28, PLAUR, SIT1, ZFP64, PEX7, ANGEL1, SREK1, PCDHGA8, PIGB, RPS25, NKX2-8, OR7C2, DAP3,
FGF21, MYCNOS, ANGEL2, STUB1, MRPS31, FOXJ3, MGAM, CCDC28A, ARID3B, TRPV5, PMS2P2, LOC100294145, PARP3, CRNN, MOCS1, KCNMB3, ACTA2, ARFGEF2, FAM66D, NXT1, FBLN2, H3C6, ADAM20, SV2C, SEMA6A

Down-regulated or lower (300):
A1CF, ABCC8, ACTG2, ADAM9, ADCY8, ADH1C, AGAP1, AGAP2, AIDA, ALDH1B1, ALOX12B, ALOXE3, AMIGO2, ANGPTL8, ANKRD36BP2, ANXA2, AP1G1, ARHGEF28, ARHGEF5, ARMCX4, ASAP3, ASF1B, ASIP, ATP8B4, ATXN7L1,
AUNIP, B9D1, BAIAP2, BPNT2, BSG, BTK, C10orf88, C1orf56, C8A, CA1, CA2, CAMK2A, CAMK2N1, CAPN5, CASP10, CBARP, CCDC70, CCR3, CD5L, CD9, CDC37, CDH7, CDH8, CEBPB, CELF1,
CENPO, CHRNA4, CLDN9, CLSTN2, CNGA3, CNNM1, COL8A1, COX11, CPE, CPNE6, CPS1, CPTP, CRABP1, CRABP2, CROCC, CTSF, CXCR6, CYP2U1, CYSLTR1, CYTH1, DDX28, DIAPH3, DLG4, DLX4, DLX6,
DNAAF8, DNAJC3, DYNC1LI2, ECH1, EFNA3, EIF2B4, ENDOU, ENTREP2, EPN2, EPOR, ERAP1, ETF1, ETV2, EXOG, FABP4, FCN2, FEN1, FKBP4, FKRP, FOXB1, FRMD4B, FRS3, FTCD, FXYD6, GCM2,
GFPT1, GJA1, GLCE, GLMN, GNMT, GNPTAB, GP5, GPC4, GPNMB, GPR12, GPR135, GTPBP2, GUCA2B, H2BC15, HAAO, HACD1, HAO2, HCN2, HCRTR1, HDAC11, HDGF, HIPK3, HLA-DQB1, HNF1A, HOXB9,
HOXD12, HPN, HTR3B, IDH1, IGFBP5, IGH, IKZF4, IL3, ILRUN, ITGB1, ITSN2, JMJD4, KCNK5, KCNV2, KIAA0408, KIF11, KIF18A, KIF1C, KIF25-AS1, KIF3C, KPLCE, KRT3, LAMTOR5, LBP, LMO3,
LOC100129648, LOC440434, LONRF3, LPCAT3, LY6H, MAN2C1, MARCO, MBD4, MBL1P, MED9, MGC4859, MIS12, MPC2, MPDZ, MRPL2, MSH6, MSX2, MT1G, MT1X, MTHFR, MTM1, MYO7B, NAG18, NCAPG2, NCOR1,
NDUFAF5, NEB, NEUROG2, NGRN, NKX2-5, NOP10, NOP14-AS1, NPY6RP, OR2F2, OR7A10, ORMDL2, OTUD7B, OTULINL, PACC1, PANX1, PAPOLB, PATZ1, PAX9, PCDHB17P, PDZK1, PEX14, PEX6, PKP3, PLA2G15, PLEKHA1,
PLEKHA5, PLEKHM1, PLXNB1, PPP1R37, PPP2R5A, PRDX6, PRKACA, PRKRIP1, PRPSAP2, PSMC3, PTMS, PUF60, PURG, QPCTL, RAB11B, RAB30, RAD51AP1, RALGPS2, RAP2A, RCAN2, RFTN1, RFWD3, RFXANK, RHO, RIF1,
RNF128, RNF41, RTN2, SARS1, SBSPON, SCGB1D2, SCLY, SCUBE3, SERPINA7, SH3BGRL3, SHB, SHLD2, SIGLEC8, SIRPB1, SLC14A2, SLC22A1, SLC22A6, SLC25A42, SLC28A1, SLC29A3, SLC34A1, SLC38A1, SLC7A9, SLCO1C1, SMAD6,
SMARCC2, SMARCD1, SMC3, SMG7, SMURF2, SNAPC3, SNTB2, SP3P, SPATA31F2P, SPINT1, SPON2, SPSB1, SSTR5, ST6GAL1, STON1, SYT11, TAOK2, TBC1D13, TEX12, THOP1, TLCD3A, TMEM158, TMEM176B, TMEM238L, TMSB10,
TNFRSF10C, TNFRSF10D, TOM1L2, TRD, TRIM2, TRIM3, TRIP13, TTI2, TUT4, UGT8, VDAC3, WASL, WDR25, WSCD2, XRCC1, XYLB, ZBTB14, ZBTB33, ZC3H7B, ZFHX3, ZFPL1, ZNF34, ZNF395, ZNF613, ZPR1P1
